BA-59-EN38_1uM
Homo sapiens, Harmonizome dataset NIBR DRUG-seq U2OS MoA Box Gene Expression Profiles

Dose=1uM (Novartis)

Set type: drug perturbation
Association: gene-drug perturbation associations by differential expression of gene following drug perturbation
Measurement: gene expression by RNA-seq

Increased expression (54):
NNMT RPL15 RPS21 C12orf57 TAGLN CLPTM1L RPL13A C19orf33 RPL18A SERPINE1 RPL28 RPS3 MRPL13 TSPO CST3 EEF1D PMEPA1 RPS16 RPL8 GPX4 RPL3 RPS4X MDK RPL31 SMIM29
TIMP1 RPL19 RPL23 MZT2B THOC6 RPS19 RPL37 RPL18 MT2A MT1E FAU APRT RPL4 VPS28 GRN NPC2 RPS9 RPS10 ZNF90 TUBB TPM1 TMSB10 ATP5MC2 RPL32 CYB5R3
NME3 MPG NENF TLR4

Decreased expression (8):
DDIT4 JPT1 DNAJC5 SUGT1 PRDX1 SCD MTHFD2 TPI1
